Organism: Homo sapiens
Source: Harmonizome dataset CM4AI KOLF21J CRISPRi Gene Perturbation Atlas
Set type: gene perturbation
Association: gene-gene perturbation associations by differential expression of gene A following perturbation of gene B
Measurement: gene expression by RNA-seq

Increased expression (208):
ATP13A4, AGTRAP, DNAJC5B, LIPN, KNG1, SLC46A2, SPINK6, PRICKLE4, PRELP, TSGA13, MAL2, HLX, CYP26C1, FPR1, GUCA1C, OR6T1, KLHL35, GPR4, NTRK2, SRPX2, TMEM212, TNNI1, SLC25A45, TNS4, LCN12,
RGPD3, TCP11, STOML1, MPL, RPEL1, CYP7A1, THEMIS, GNAT2, BAAT, APLN, TMEM177, GFAP, SULT1A4, MSC, ADH1A, GYPE, SPINT3, TNIP3, KCNU1, OR2I1, GGTA1, CCDC9B, VSIR, SQOR, ELFN2,
ST6GALNAC1, PROP1, GPX5, CD300LF, MAB21L4, CALHM5, C1orf232, LOC124903372, RHEX, H3C3, CFAP299, SEPTIN12, H2AC1, VXN, PLPP4, CXCL13, DNAAF1, SASH3, UBL4B, PGC, MTFMT, UROC1, ANXA13, DSG1, VIT,
PCDHB10, LRRC70, NPIPB8, FMO2, TRIM31, TREX2, WNT16, ZNF441, HTR3E, DYNAP, HNF1A, IL16, PCDHGA10, LPAR5, SCML4, MAP3K19, KLF2, CALHM1, SLC52A1, TDRD10, TCP11X1, CLEC4D, CBX8, DGCR6, C11orf16,
AGR2, NBPF8, TBPL2, EBF3, RSAD2, APLNR, EDN2, CLDN34, OR9A4, PCDHGA2, SHISA8, ISL2, EFCC1, LY6G6D, DEFB135, C1orf105, HPGDS, CCNA1, ADAM18, ADRA2B, ZNF831, GCHFR, SLC38A3, EGR3, ASTL,
ITGAD, FSHR, TF, TPTE2, VAV1, SOSTDC1, NCR3, PHOX2A, C5AR2, PITX3, DBH, MAGEA12, BOD1L2, XCR1, AOC1, PPP1R3G, FOXG1, RP1, KCTD4, OR4M2, RAB7B, CLCNKB, BIN2, FGF16, PXT1,
POTEJ, KIAA1755, CCDC166, APOL3, STEAP4, PLGLB2, ABCD2, FNBP1L, BOLA2, PATE2, LRRIQ4, LYPD6, DZANK1, TRPV3, GLRA3, SIM1, GZMM, GSTT2B, RETREG2, NKX3-1, ZNF750, SLCO5A1, PCDHA5, RTL5, KMT2E,
PTCHD1, PRKN, AGPAT4, SLC30A6, MRPL32, GNB5, ZNF395, PDZK1, NSMCE3, TMEM38A, GK5, LIG4, CSNK2A2, ZNF609, RHOH, FOXP4, RHOA, TXNDC9, FZR1, C2orf92, YIF1B, GPAT4, RNMT, MRFAP1, CKAP5,
GPS2, TMEM44, TMEM143, PHKA1, MRPS33, AP1S1, LAG3, SALL1

Decreased expression (107):
- HEATR9 (HEAT repeat containing 9)
- ACTL8 (actin like 8)
- RNF4 (ring finger protein 4)
- BBS5 (Bardet-Biedl syndrome 5)
- CPLX1 (complexin 1)
- TVP23A (trans-golgi network vesicle protein 23 homolog A)
- SUMF1 (sulfatase modifying factor 1)
- MYL3 (myosin light chain 3)
- ANK3 (ankyrin 3)
- LHX6 (LIM homeobox 6)
- S1PR1 (sphingosine-1-phosphate receptor 1)
- NPR3 (natriuretic peptide receptor 3)
- CCDC92 (coiled-coil domain containing 92)
- TLR3 (toll like receptor 3)
- C2CD2L (C2CD2 like)
- PDE1B (phosphodiesterase 1B)
- P2RY6 (pyrimidinergic receptor P2Y6)
- GTPBP8 (GTP binding protein 8)
- PRSS36 (serine protease 36)
- TMEM176B (transmembrane protein 176B)
- ROBO4 (roundabout guidance receptor 4)
- ZBTB42 (zinc finger and BTB domain containing 42)
- SH2D7 (SH2 domain containing 7)
- PAX6 (paired box 6)
- LRG1 (leucine rich alpha-2-glycoprotein 1)
- SFXN3 (sideroflexin 3)
- SLC5A9 (solute carrier family 5 member 9)
- ARHGEF15 (Rho guanine nucleotide exchange factor 15)
- PTGER2 (prostaglandin E receptor 2)
- LURAP1L (leucine rich adaptor protein 1 like)
- PNKD (PNKD metallo-beta-lactamase domain containing)
- SHISA7 (shisa family member 7)
- KCNIP3 (potassium voltage-gated channel interacting protein 3)
- COL20A1 (collagen type XX alpha 1 chain)
- PPP1R3C (protein phosphatase 1 regulatory subunit 3C)
- CHP2 (calcineurin like EF-hand protein 2)
- ABCG2 (ATP binding cassette subfamily G member 2 (JR blood group))
- CYP2C18 (cytochrome P450 family 2 subfamily C member 18)
- MMP24OS (MMP24 opposite strand)
- WFDC8 (WAP four-disulfide core domain 8)
- STRIT1 (small transmembrane regulator of ion transport 1)
- TAF7L (TATA-box binding protein associated factor 7 like)
- C2CD4B (C2 calcium dependent domain containing 4B)
- CNTFR (ciliary neurotrophic factor receptor)
- PCDH12 (protocadherin 12)
- CCDC73 (coiled-coil domain containing 73)
- CRYBA1 (crystallin beta A1)
- CNGB3 (cyclic nucleotide gated channel subunit beta 3)
- LOC107986837 (uncharacterized LOC107986837)
- SPIRE1 (spire type actin nucleation factor 1)
- HGSNAT (heparan-alpha-glucosaminide N-acetyltransferase)
- EIF3CL (eukaryotic translation initiation factor 3 subunit C like)
- ZNF112 (zinc finger protein 112)
- DENND2D (DENN domain containing 2D)
- GMDS (GDP-mannose 4,6-dehydratase)
- SACK1F (scaffolding CK1 anchoring protein F)
- FAM181B (family with sequence similarity 181 member B)
- PCSK1 (proprotein convertase subtilisin/kexin type 1)
- TUBGCP6 (tubulin gamma complex component 6)
- PLA2G2A (phospholipase A2 group IIA)
- CES4A (carboxylesterase 4A)
- TDRD12 (tudor domain containing 12)
- ZNRD2 (zinc ribbon domain containing 2)
- SPATA20 (spermatogenesis associated 20)
- RGPD1 (RANBP2 like and GRIP domain containing 1)
- NPIPB12 (nuclear pore complex interacting protein family member B12)
- UBTD1 (ubiquitin domain containing 1)
- GTF3C4 (general transcription factor IIIC subunit 4)
- ETNPPL (ethanolamine-phosphate phospho-lyase)
- DCAF12L2 (DDB1 and CUL4 associated factor 12 like 2)
- PARP4 (poly(ADP-ribose) polymerase family member 4)
- ZFAND2A (zinc finger AN1-type containing 2A)
- PAFAH1B1 (platelet activating factor acetylhydrolase 1b regulatory subunit 1)
- XKR6 (XK related 6)
- ZSCAN26 (zinc finger and SCAN domain containing 26)
- IGF2R (insulin like growth factor 2 receptor)
- STX8 (syntaxin 8)
- SNRK (SNF related kinase)
- DENND4B (DENN domain containing 4B)
- HNMT (histamine N-methyltransferase)
- ST6GALNAC5 (ST6 N-acetylgalactosaminide alpha-2,6-sialyltransferase 5)
- SMTN (smoothelin)
- HSPH1 (heat shock protein family H (Hsp110) member 1)
- OTUD7A (OTU deubiquitinase 7A)
- MIB1 (MIB E3 ubiquitin protein ligase 1)
- KMT2D (lysine methyltransferase 2D)
- TIMM22 (translocase of inner mitochondrial membrane 22)
- PRMT9 (protein arginine methyltransferase 9)
- CCDC136 (coiled-coil domain containing 136)
- SREBF2 (sterol regulatory element binding transcription factor 2)
- NECAP1 (NECAP endocytosis associated 1)
- H2BC8 (H2B clustered histone 8)
- PRCP (prolylcarboxypeptidase)
- TRAP1 (TNF receptor associated protein 1)
- TMEM70 (transmembrane protein 70)
- MPI (mannose phosphate isomerase)
- HPF1 (histone PARylation factor 1)
- SMCO2 (single-pass membrane protein with coiled-coil domains 2)
- AKR1B1 (aldo-keto reductase family 1 member B)
- NCOA7 (nuclear receptor coactivator 7)
- EGFL8 (EGF like domain multiple 8)
- HSPA9 (heat shock protein family A (Hsp70) member 9)
- RIOK3 (RIO kinase 3)
- ALDH1L2 (aldehyde dehydrogenase 1 family member L2)
- SFRP1 (secreted frizzled related protein 1)
- TRIM56 (tripartite motif containing 56)
- APCDD1L (APC down-regulated 1 like)

Set: TFEB
transcription factor EB.  (NCBI Entrez Gene Database, 7942)
